BRD-K63410075
Homo sapiens, Harmonizome dataset LINCS L1000 CMAP Chemical Perturbation Consensus Signatures

Set type: small molecule perturbation
Association: gene-small molecule associations by differential expression of gene following small molecule perturbation
Measurement: gene expression by L1000 assay

Increased expression (189):
CXCL10, KMO, UBE2A, OPA1, CYP2J2, CD69, SLC27A6, DDX60, SNTB1, PLAAT4, PSMB9, PTPN22, ATG4A, APIP, APOBEC3G, PRKAG2, OPTN, PPP2CA, NIPSNAP3B, CDH1, CLIP1, ZBED2, DENND4A, SLC17A3, DCHS1,
ITGB1, CD164, RARS1, ATG10, TOX, PTPRC, SCGB2A1, GNPAT, LPXN, UXT, SOS1, SCGB1D2, IKZF2, IFIT5, ANKRD27, PSMB8, MTX2, OGT, PLA2G4C, CRHBP, MINDY3, NEK1, UNC93A, KLHL3, AGTR1,
CDK7, CDK2, DMD, CCDC198, RTP4, TAF4B, PCTP, NCK1, SHANK2, SKAP1, MCTP2, ARMCX1, LOC730101, ITGA4, RGS1, PGAP4, C1GALT1C1, PEX3, RRAGB, ATP10D, SMIM8, SERPINB9, RAB11A, JAKMIP2, LIMA1,
NARS2, CYP2B6, ANKRA2, ACADL, VLDLR, NAA35, COMMD3, MYOT, PAM, SP100, FMOD, TMCC1, EMID1, TEC, GK3, CDC14A, SKP1, YTHDC2, PRSS12, STAU2, SH3TC2, PCDH17, CLEC4E, P2RX5, ENDOD1,
SSPN, LDB2, TIMM23, COPS5, CD53, RUFY3, ARMC9, APOL6, SLC2A10, MPZ, OVGP1, TMEM14A, CLDND1, DUSP14, FAIM2, CXCL9, SLC17A1, RNGTT, DELE1, FN3KRP, GNA14, ANKS1A, CUL4A, PEX13, NPR2,
DUSP11, MCAM, GABRA4, IGBP1, MIPEP, FGF13, JCHAIN, GLRX, P2RX7, CXCL11, CD19, RCAN2, MRPL48, RAP1GDS1, DPYS, NNT, ITGB1BP2, LPAR3, ANKRD6, ABCD3, TRIM22, CAPN6, MRPS22, GOLGA5, DNAJB14,
NUP153, F8, PSMD12, CRABP2, TTC1, RIDA, PDE4DIP, ST6GALNAC2, RAB5B, FAM204A, PEX1, NR2C1, CCNT1, SERPINB7, AFF4, SLC39A6, PLSCR1, B2M, TLR3, CIAO2B, ALDH1A1, AUH, ADGRL2, SENP7, PTH2R,
BANK1, GPER1, PPT2, SH3BP4, ACYP1, GRK4, RSF1, PHKA2, BEX4, PSG3, ZNF22, MS4A1, CDKL3, RAB27A

Decreased expression (349):
CIRBP, BLTP2, IDUA, ZNF768, CCDC85B, USP5, SFXN3, PCDHB13, GIT1, KCNG2, LRCH4, RFC2, STK11, BCL2L11, TAOK2, MAN2B1, VRTN, BUD23, MAP3K10, PLCB2, SLC5A2, NELFB, DTX3, LSM14B, NADK,
DNAJB12, CLSTN1, UBN1, GRTP1, GANAB, CLASRP, YTHDF1, POLD2, GPAA1, SGF29, FPGS, PRPF19, CTDSP2, PSAP, USF2, AGAP2, B9D2, SBF1, CRIP2, DYRK1B, HNRNPUL1, FAAP24, ERF, POM121, GPC1,
FURIN, U2AF1, BMP8A, TUT1, MEPCE, SLC25A6, RECQL4, DAPK3, ARHGAP4, ARHGAP45, ZSCAN2, NYX, TCF25, SPI1, FZD8, TBL2, NCAPH2, PAPPA, GRIK5, S100A5, CD2BP2, CIDEC, SYMPK, ARPC1B, POMT2,
LPCAT3, GPR137, HKDC1, ACP2, TRIM17, NKX2-8, PCDHB6, PFKL, DDX51, PICK1, PCSK1N, TPD52L2, LIPE, ADGRB1, ZNF696, CCT8L2, NSMF, GPD1, NPDC1, HR, RPS9, FUS, TIMP2, SLC26A1, ZBTB7B,
FOXN1, TMEM151B, LAMP1, MSL1, SNAPC2, PRKCG, TWF2, SDF4, RHOF, INTS1, DUX4L8, TFF1, PDCD1, PTH1R, LILRB3, NOS2, CEBPA, ADAM15, TNFRSF1A, GSTM2, SIDT2, MIR124-1HG, B4GAT1, TOM1L2, CEBPE,
RPS6KB2, BRD9, TNFSF13, KRT3, PRKCSH, ASIC4, RCC1, DUSP9, PTPRS, TRAPPC14, FGFR3, SLC8B1, GMPPA, BLMH, COASY, PEX10, LRFN4, FLOT2, PNPLA2, MTG1, EPN1, NPAS1, AKIRIN1, ERP29, R3HDM2,
SCAMP2, ZNF205, FBXL8, SORBS3, CHMP1A, EEF1AKMT2, FMNL1, MAP1S, DSPP, ALKBH4, NFIB, HGH1, ACTMAP, CFAP410, OXCT2, SPTBN2, TONSL, GHSR, KCNQ1, G6PD, APC2, XPO6, KDM5C, RASSF8, ZNF282,
SLC12A9, RANGAP1, ARFRP1, U2AF2, KCNF1, BRSK2, FAM222B, OPLAH, SOX2, ALG12, ZFHX2, YIPF2, SRRT, MNMIP1, YJU2B, SLC2A8, SPAG11B, IBSP, FAM53B, ZBTB7C, RAB40C, LILRA3, NHLH1, FKBP6, NFKBIL1,
STARD3, HIRA, SYNGR3, PCDHB12, TACC3, PDGFB, ADORA1, NEURL1, HNF1A, PDIA3, PIP5K1A, LIMK1, PRDM8, KRI1, MTCH2, TPSD1, CSPG5, PTGES2, GRIK4, SKI, PIWIL2, EXD3, CXCL3, ATP5F1E, SLC52A2,
GPR132, USP19, VPS9D1, MLXIPL, DDX54, ERGIC3, ITPK1, PTCRA, PLEC, ANAPC2, PLCH2, CLDN5, ACOT11, CRYBB2, WDR62, QSOX1, PCDHB11, IP6K1, RNPEPL1, KAT6A, ARPC4, P2RX3, KLHL27, TPPP, DEFA4,
ZFPL1, MAZ, ELL, INTS5, MIIP, SMOX, SMARCD2, RUSF1, TRMT61A, GPR37L1, KCNQ1DN, SLC29A1, CASZ1, CACNA1B, FKBP2, TREH, MBD3, FRAT2, CFD, NEFH, TRABD, GSDMD, CACFD1, MVD, KDM4B,
RAPGEFL1, GET1, SIGLEC5, FASTK, CYTH3, RETREG3, CRYBA4, MEPE, ACACB, UNKL, RECQL5, CSGALNACT1, DVL1, SELPLG, ASIP, EPAS1, DEDD, RNF126, DOHH, CLC, PAQR4, SYT5, MDH2, NMT1, OLIG2,
INTS15, OAZ2, PAK4, GPATCH3, PHLDB1, DGAT1, BICRA, TOP3A, SLC10A3, ZNF408, ITGA2B, KIF22, PPP2R1A, THOC5, BPI, NLGN3, JUND, MOSPD3, BEGAIN, KIAA0513, NCKIPSD, BAZ1B, AP5Z1, ZMIZ2, ARNT,
POLD1, PACS2, RFX2, RALGDS, CD302, GPRC5B, NOP14-AS1, VPS51, TNIP1, EEF1D, TOP6BL, C2orf72, CDK10, STARD7, PCDHB3, LRP1, HNRNPD, HCK, PTPA, JMJD7, PIK3R2, SH3GL1, FIP1L1, RANBP3
